# CPC008 HEPG2 6H-ncgc00238536-01-10.0

Organism: Homo sapiens
Source: Enrichr library LINCS L1000 Chem Pert
Set type: genes differentially expressed after treatment with a drug or compound
Resource: https://clue.io/

Up-regulated or higher (94):
ABCA1, ABCA5, ACO2, ACTL7B, ACTL8, ADCY2, ADCYAP1, ANKRD17, APBA1, APBB2, APOE, AQP1, ARHGAP35, ARID1A, ARIH1, ARL6IP1, ATP2B1, BAHCC1, BCLAF1, BCR, BLVRB, BMP10, C1orf115, C1orf35, CA4,
CACNG4, CACNG5, CAPN10, CARMIL1, CCKBR, CCR9, CDC40, CDK12, CFH, CGA, CHD7, CHD8, CITED2, CLDN15, COL10A1, COPZ2, CTTN, CYP51A1, DHRS7, DKK3, DMWD, DPM2, EIF4E2, EPB41L2, EPOR,
ERG, FAM149B1, FBXL12, FGA, FGF5, GABRB3, GATA4, GLP2R, GPATCH8, GPR137, GTF2E2, HDAC6, HIGD1B, HIGD2A, HNF4G, HNRNPAB, HOMER2, HSPA13, HTR5A, INF2, ITGB3, KCNK1, KIF5C, LAMP5, LAP3,
ME2, MIR9-1HG, NALF1, NPAS2, NUSAP1, PAGR1, PDE4DIP, PGGT1B, RAC2, REEP5, RNGTT, SH3BP5, SLC14A2, SLC5A6, SMNDC1, TAF6, TCERG1, TNFRSF11B, UTP14A

Down-regulated or lower (87):
ABCC6 ABCC8 ABHD2 ABR ACKR2 ADAM17 AGPAT1 AJAP1 AKT3 ALDH9A1 ALDOA API5 ARHGAP15 ASB1 ATP6V1D BIRC3 C3 CALD1 CAPNS1 CASP10 CCDC28B CCDC91 CCND3 CD63 CEBPB
CEP135 CLEC1B CNOT3 CNOT8 COL8A1 COMMD4 CPM DAXX DCAF6 DCTN5 DHRS2 DNPH1 DOCK6 DPM3 DPY19L2P2 DR1 DRD2 EGFR EML3 EPB41L1 ERAP1 FAM174B FAP FAT1 FOXO4
GRIP2 GRK6 HCK HELZ HFE HROB IFI44L IFT81 IL16 IL21R ILF2 IPO7 KAZN KNOP1 KRT19P2 LAMB4 LOC100287387 MELK NR2E3 NR4A3 NRP1 OR10J1 PPP1R14B PPP1R17 PRDM14
PRDM2 PVALB PVR RAB13 RPN1 RRN3 SLC26A1 SNHG20 SRC TMT1A VCP WASHC4
